Organism: Rattus norvegicus
Source: Enrichr library Disease Perturbations from GEO
Set type: genes differentially expressed in disease samples or models against controls
Resource: http://www.ncbi.nlm.nih.gov/geo/

Up-regulated or higher (233):
Actb, Actg1, Adamts1, Agtr1a, Alcam, Anxa1, Anxa2, Apod, Areg, Arf4, B2m, Bst2, C3, Calm2, Calr, Calu, Capg, Ccl11, Ccl2, Ccn2, Ccnd1, Cd24, Cd63, Cd81, Cd9,
Cdh1, Cdkn1c, Cdkn2a, Cebpb, Cfi, Chsy1, Cited1, Clca1, Cldn3, Cnn3, Col5a2, Col6a2, Col8a1, Col8a2, Comt, Cops6, Cpxm1, Crabp2, Csap1, Csn3, Cst6, Ctnna1, Ctnnb1, Ctsk, Cxcl14,
Cxcl16, Dsp, Dusp6, Eef1a1, Eln, Emilin1, Emp1, Eno1, Epcam, Errfi1, F2r, Fam20c, Fat1, Fcgbp, Fcgbpl1, Fcgr3a, Fth1, Fxyd3, G6pd, Gapdh, Gask1b, Gja1, Gp2, Gpc1, Gpnmb,
Gpx2, Gtf2f2, H3f3b, Hmgn1, Hsd11b1, Hsp90b1, Hspa1b, Hspa5, Hspa8, Id2, Ifi27, Ifitm1, Ifitm2, Ifitm3, Igfbp2, Il17b, Il18, Irf7, Isg20, Itga3, Jup, Kdelr2, Krt15, Krt18, Krt19,
Krt5, Krt8, Krtap1-1, Krtcap2, Lamp2, Laptm4a, Laptm4b, Lcn2, Lgals3bp, Lgals7, Litaf, Mup18, Rps2-ps42, Loxl1, Lsr, Ltbp3, Ltc4s, Lum, Lxn, Ly6e, Mcpt8l2, Mfap4, Mgp, Mgst2, Mia,
Mif, Mmp13, Mmp14, Mmp3, Mmp7, Mpzl1, Msi2, Msln, Msx1, mt-Co1, Mt1a, Mt2, Mtss1, Muc4, Mup5, Mx2, Myl12a, Ncor2, Nedd4, Nsmf, Pabpc1, Pcna, Pcolce, Pdap1, Pdia4,
Pebp1, Penk, Plac8, Plet1, Plk2, Plod1, Pmepa1, PMF31, Pomp, Ppia, Prdx1, Prdx2, Prlr, Prnp, Prom1, Psmb3, Psmb8, Ptk7, Ptma, Ptn, Rab14, Rai14, Ran, Rbbp7, Rbp1,
Smim38, Rpl10, Rpl10a, Rpl12, Rpl15, Rpl18, Rpl18a, Rpl21, Rpl22, Rpl27, Rpl31, Rpl32, Rpl34, Rpl41, Rplp0, Rpn1, Rps16, Rps19, Rps2, Rps21, Rps26, RT1-A3, RT1-CE12, Runx1, S100a10,
S100a11, S100a6, Sat1, Scpep1, Sdc4, Sdcbp, Sec61b, Sec61g, Serpine2, Sfrp2, Sgk1, Slc12a2, Spint2, Spp1, Ssr2, Stmn1, Tacstd2, Tceal9, Tgif1, Thy1, Timp1, Tm4sf1, Tmem47, Tnc, Tsc22d1,
Tuba1c, Txn1, Ubb, Ubc, Vdac1, Vwa1, Xbp1, Ythdf2

Down-regulated or lower (367):
Ablim1, Acaca, Acadm, Acat1, Ackr3, Acly, Acox1, Acsl1, Acss2, Acta1, Acta2, Add3, Adig, Agpat2, Agt, Ahnak, Akr1b1, Akr1c14, Alb, Aldh2, Aldoa, Angptl4, Anpep, Anxa6, Aoc3,
Apbb1ip, Aplp2, Apmap, Apoe, Aqp1, Aqp7, Arhgdia, Arhgdib, Arl6ip5, Art3, Atf5, Atp1a2, Atp1b3, Atp2a1, Atp5f1a, Atp5f1b, Atp5f1d, Atp5mc3, Atp5pb, Bnip3, Btg1, C1s, C4a, Ca3, Calm1,
Capns1, Cat, Cav1, Cavin2, Cavin3, Cbr3, Ccdc80, Ccl5, Ccl6, Cd164, Cd36, Cd37, Cd3d, Cd3g, Cd48, Cd53, Cd59b, Cd74, Cd79b, Cd83, Cdc42, Cdo1, Ces1d, Cfd, Chchd2,
Cidea, Ckm, Clmp, Clta, Clu, Cma1, Col1a1, Col3a1, Col4a2, Col5a1, Col5a3, Copg2, Coro1a, Cotl1, Cox4i1, Cox6c, Cox8a, Coxfa4, Cpa1, Cpa3, Csad, Csf1r, Csn1s1, Csrp1, Cst3,
Ctsh, Cxcl12, Cyb561a3, Cyb5r3, Dbi, Dcn, Decr1, Dgat2, Dnase1l3, Dpt, Dynlt3, Ece1, Echdc1, Echs1, Eef1b2, Eef2, Ehd2, Eid1, Enpp2, Entrep3, Epas1, Etfb, Ets1, F13a1, Fabp4,
Fads3, Fam107b, Fasn, Fbn1, Fcgrt, Fcna, Fhl1, Fis1, Fmo1, Fn1, Fxyd1, Fxyd2, G0s2, Gabarap, Gabarapl1, Gda, Gga2, Ghr, Glo1, Glud1, Glul, Glycam1, Gm2a, Gmfg, Gnas,
Gpd1, Gpx3, Gpx4, Gsn, Gstm2, Gypc, H19, Hadha, Hadhb, HBA1, Hbb-b1, Hsp90ab1, Id3, Igf1, Igfbp4, Igfbp6, Igfbp7, Igg-2a, Igh-6, Il2rg, Il4r, Il6st, Insig1, Irf8, Iscu,
Itm2b, Klk8, Laptm5, Lck, Lcp1, Ldhb, Lgals1, Limd2, Lipe, Eef1a1l2, LOC100360507, LOC100362049, LOC100910776, LOC100910973, Clec3b, Hba-a3, LOC290071, LOC362795, Rpl37a-ps12, LOC683399, LOC686380, LOC688090, Ube2r2, Lpl, Lrg1,
Ltbp4, Lyz2, Man1a1, Mapkapk2, Mcam, Mdh1, Me1, Mfap5, Arxes1, Mgll, Mgst1, Mmd, Morf4l1, Mpc1, Ms4a6bl1, mt-Cytb, Mtarc2, Myh11, Myl1, Myl11, Myl12b, Myl6, Mylk, Myo1c, Napsa,
Ndrg1, Ndrg2, Ndufa1, Ndufb3, Ndufb9, Net1, Nfkbia, Nid2, Ninj1, Nnat, Nop53, Npc2, Ogdh, Olah, Ostf1, Oxct1, Oxtr, Pc, Pck1, Pcolce2, Pcp4, Pdcd4, Pdha1, Pdhb, Pgrmc2,
Phyh, Pi16, Plaat3, Plin1, Plin4, Plpp1, Plpp3, Plvap, Pmp22, Pnpla2, Podn, Pparg, Ppp2ca, Ppp2r5a, Prkar2b, Prps2, Prss23, Ptms, Ptpn18, Ptprc, Ptprcap, Pttg1ip, Pxdn, Pxmp2, Pygl,
Qdpr, Rac2, Ramp1, Ramp2, Rarres2, Rasa3, Rasd1, Rbp4, Reep5, Retsat, RGD1564318, Ripor2, Rnase4, Rpl19, Rpl5, Rpl8, Rpl9, Rps14, Rps17, Rps23, Rps27a, Rps29, Rps3, Rps3a, Rps9,
RT1-Ba, Rtn4, S100b, Scd, Sdha, Sdhc, Sdhd, Selenbp1, Selenop, Sell, Septin1, Serpina3n, Serping1, Sgcg, Sh3bp5, Slc1a5, Slc25a1, Slc25a3, Slc25a30, Slc25a5, Slpi, Sncg, Snx3, Snx5, Sod1,
Sod3, Sparc, Spon2, St3gal1, Stk10, Stk17b, Stk38, Suclg1, Sult1a1, Sun2, Tagln, Tagln2, Taldo1, Tcf7, Tgfbi, Tgm2, Thrsp, Timp3, Tln1, Tmem176b, Tmem43, Tmsb4x, Tnnc2, Tnni2, Tns1,
Tnxb, Trarg1, Tcrb, Tspan12, Tspan7, Tspo, Tubb4b, Txnip, Uqcr11, Uqcrb, Uqcrfs1, Vcam1, Vim, Xdh, Ypel3, Ywhaq, Zfp36

Gene set: Breast Cancer C0006142 rat GSE1872 sample 63
Study: GSE1872
